Organism: Mus musculus
Source: Enrichr library HDSigDB Mouse 2021
Set type: gene signatures collected for Huntington's disease research
Resource: https://www.hdinhd.org/

Genes (209):
Idh3a, Rnf14, Evi5, Rb1cc1, Csl, Rnf5, Ahi1, Pja2, Slc25a12, Rab12, Tfg, Mrps31, Mapre3, Mapk10, Ppp2cb, Lmo4, Cab39, Slc25a4, Gpm6a, Wdr47, Onecut1, Arf1, Top1, Opa1, Polr2b,
Maged1, Rlim, Brinp3, Dync1i2, Magee1, Stx12, Dop1b, Got2, Tbl1x, Tspyl1, Pcmtd2, Copa, Epm2aip1, Myo5a, Tcaf1, Trim32, Ubl7, Sptssb, Fam8a1, Snrpn, Cul3, Scoc, Cap2, Paics, Ralgapa1,
Caprin1, Dld, Acat1, Nf1, Rbm3, Ssb, Gmps, Vbp1, Capza2, Hspa4l, Wbp2, Ldha, Prkaca, Kpna1, Eif5a, Bmpr2, Nedd4, Cltc, Gucy1a1, Pafah1b1, Ube2j1, Atp6v1b2, Dclk1, Edf1, Prepl,
Tmem47, Herc3, Gtf2h2, Rac1, Ube3a, Plekhd1, Hspa4, Agtpbp1, Cbx3, Pkia, Acbd5, Got1, Exoc1, Prkacb, Ugp2, Hsp90aa1, Tspyl2, Adk, Prune2, Srsf5, Ywhaz, Bpnt1, Npbwr1, Prpf8, Impa1,
Dmxl2, Eid1, Snap47, Klhl9, Inpp5f, Ufd1, Taf1, Napg, Nsf, Cstf2, Dcaf7, Rtn3, Pde4b, Rbm25, Acyp2, Rnpc3, Fndc3a, Fhl1, Nrxn1, Trpc4ap, Eif4g2, Golph3, Cds2, Zwint, Vps26a,
Snx12, Atrx, Kifap3, Hnrnph1, Dnaja1, Septin7, Rtn1, Cand1, Mef2a, Ddx39b, Marcks, Cd81, Polr2a, Pdha1, Arf4, Wdr35, Sec23a, Map2k1, Hnrnpu, Actr2, Fkbp1a, Rab6a, Smim10l1, Gdi1, Atp1b1,
Clip3, Tecr, Cmas, Sdcbp, Syp, Tmem126a, Rtn4, Gls, Kif3a, Cop1, Uba1, Dnm1l, Cdc42bpb, Vps53, Ndrg4, Pkm, Stum, Cuta, Capns1, Cdc50a, Psenen, Emc4, Kif5a, Ctnna2, Ola1,
Hnrnpa2b1, Gapdhrt2, Zc2hc1a, Alg2, Vps35, Ttc7b, Cnot1, Ube2k, Ost4, Hnrnph2, Coq5, Gprasp2, Phyhipl, Eif4h, Ift20, Slc25a3, Fgf13, Glrb, Sdha, Syt1, Hikeshi, Vamp2, Ltbp4, Actr1b, Wdr7,
Rph3a, Zyg11b, Ube2d3, Ywhae, Zcchc12, Cfl1, Rit2, Hnrnpk, Atp6v1a

Gene set: Genes Up-Regulated In Striatal Cholinergic Interneurons Of zQ175DN Vs HdhQ20 PMID32681824
Study: PMID:32681824
